Organism: Mus musculus
Source: KnockTF
Method: differential expression after knockdown or knockout of a transcription factor or cofactor; direction is not given

Most changed genes, in the source's order (500):
Pcdha6 Pcdha1 Galr3 Ang Insl3 Pcdha5 Pcdha11 Pcdha7 Ugt1a2 Ugt1a5 Gm13285 Naip7 H2-Q8 Il4i1 Hoxa9 Pou2af1 Ear14 Ebf3 Pax3 Hpse Hoxa10 Ankrd34c Ptges Tbx15 Zfhx4
Syndig1l Apob Cyp4b1 Ear4 Tmc3 Mab21l1 Ltbr Heph Pdpn Gjc1 Tlx3 Sim2 Usp29 Shox2 Kctd19 Otx2 Ces1d Thbs2 Trdn Cox6a2 Eef1a2 Fam151a Rims4 Irx1 Nts
Cox8b Npc1l1 Pcdh10 Cacna1g Masp1 Fibin Npbwr1 Aldh1a7 Esr1 Nppc Fam216b Fam107a Gsdma3 Opcml Ppbp Rgs11 Itm2a Chga Pf4 Trpm2 Chn2 Slc6a11 Ass1 Gm8267 Fam217a
Stmn3 P2ry14 Phf11b Twist2 Trim6 Omg Thy1 Mgat4c Caly Dscaml1 Gcm1 Fam20a 4930503E14Rik Cers4 Prlr Casp1 Olfml1 Dcn Tmem37 Taf7l Rassf9 Gm5622 Il21r Cntnap4 Ribc2
Mab21l2 Gpr82 Shisa2 Slc26a10 Got1l1 Fggy Homer2 Trib3 Aldh1a1 Mctp2 Slc43a3 F2rl2 Gsc Pabpc4l Sv2c Pla2g7 Fgf18 Cytip Ces1g Txk C2 H2-Eb1 Rassf10 Mrgprd Extl1
C1ql4 Chchd10 Neurod4 Hk3 Ca6 Abi3bp Cdcp1 Atp6v1e2 Gucy2f Pcdhga5 Bgn Ttc9b Slc6a2 Gimap6 Spem1 Hif3a Ca9 Medag Anxa3 Vwa5b2 Osr2 Snca Folr1 Svep1 Akr1b7
Tlr1 Scube3 Oprd1 Lmo2 Eya2 Pcdh11x Ccdc177 Trim29 Slco4a1 BC051142 Ifitm1 Kcng1 Npb Tfap2e Cbfa2t3 Gm5886 Prok2 Dhrs3 Gm12695 Srrm3 Erbb3 Tlr6 Vwa5b1 S1pr3 Grik1
Cxcl17 Gpr37l1 Adcy1 Gata2 Thrsp Dhrs2 Tmem178 Prrt1 Cnksr1 Ppef1 Csmd1 Rgs7 Bcas1 Pctp Runx3 Ctsc Sack1b Slc25a21 Tgtp1 Sowaha Rab37 Tmem100 Fut1 Ccbe1 Ppp2r2b
Mybpc1 Pcdhac1 Abca9 Gjb4 Ube2ql1 Sncb Ache H2-Ab1 Ubxn10 Sele Gpr25 Loxl4 Renbp Pla2g3 Slc2a10 Tm4sf20 Nlrp3 Mrc2 Klk8 Il1rl1 Gm136 Dnmt3l Lrrn4 Cacna1s Mag
Dlk1 Slc17a9 Dscam Slc44a5 Clec14a Kcnip1 Nqo1 Sh2d4a Ptprb Golga7b Lama1 Tbx3 Nlrp12 Vmn1r32 Atp2b3 Pappa Vtn Cfhr1 Gipr Lrrc66 Gabrg1 Gm3558 Prtn3 Cd33 Ly6a
Spef2 Gucy1b2 Peg10 Morc1 Iapp Chst8 Itgb7 Ntf5 Arl9 Abcb11 Itih5 Pnpo Adam12 Gpr149 Vmn2r42 Ly6g6d Grm5 Angptl4 Ptpru Daam2 Cyb5r2 Tnfaip2 Ptprr Pcbd1 Vamp8
Rab26 Dcx Gabra2 Pcdh20 Cimip2b Rab38 Akr1c14 Lbx2 Nr5a2 Hnf1b Ankfn1 Glb1l2 Col6a5 Akr1c18 Runx1t1 Hpn Sftpc Foxc2 Efcab9 Cntn3 Pdia2 Unc5a Aff3 Gas6 Myt1
Col4a3 Palmd Hoxa11 Bbox1 Tktl1 Sox10 Rph3a Pcdha12 Igfals Esrp2 Lrp2 Mgam Mboat4 Pkdrej Cbln4 Gpr15 Gprin1 Clstn2 P2rx3 Adra1a Adamts2 Mgarp Mmp16 Gdpd3 Klhdc7a
Pcdhga12 Sh3rf2 Cacng3 Hus1b Sprn Neurod1 Slc8a1 Pkd1l2 Trpa1 Prelp Gm10439 Dlgap3 Clrn1 Htr1d Piwil2 Cdh1 Pde7b Slc26a3 Mpped1 Col14a1 Pitpnm3 Gap43 Itgal Ankar Pcdha9
Cyp27a1 Csf1r Cuzd1 Usp50 Plcxd3 Ltb4r1 Foxf2 Edn1 Ssxb14 F13a1 Plcl2 Tas2r137 Tmem200c Skor1 Plp1 Epsti1 Muc19 Tubal3 Timp4 Ip6k3 Nrsn2 Ly6g6e Ocln Rorc Pld5
Glp2r Igf2 Adamtsl5 Tmem255b Mylk2 Prss12 Pigr Ar Ripply2 Pex5l C130074G19Rik Ca3 Tgtp2 Or2h2 Prrx2 Nrtn Prkcd Myh13 Timm8a2 Pkib Cngb3 Cimap1a Gpr141 H2-Q6 Frk
Rpe65 Hmgcs2 Pabpc5 Fam167a Cfh Tex16 Gpr31b Tigit Adamts5 Nxph1 Lcp2 Fam131b Npr3 Gdf15 Scnn1a Hgf Wif1 Apcdd1 Chac1 Bex2 Serpina3n Gpnmb Gria2 Kcnmb4 Ifnlr1
Vmn2r18 Trf Fbn2 Ca8 Cpz S100b Ybx2 Esyt3 Cdk6 Osgin1 AA414768 4930578I06Rik Lyz1 Folh1 Ecel1 Elf3 Drp2 Rnf152 Pou2f3 Unc79 Nt5c1a Nnmt Loxl2 Paqr6 Cdsn
Nfasc Adamtsl1 Gpr153 Sstr5 Foxr2 Crabp2 Cxcl5 Klra2 Unc13c Vil1 Fmo6 Scn7a Krt76 Wnt6 Trp63 Klra17 Stpg1 Gpr35 Bmp6 Tmem212 Cntf Col20a1 Lrrc15 Slc7a3 Ephx2
Or10g1b Xdh Nfatc4 Srpx2 Grpr Serpind1 Gpr27 Csnk2a2ip Clmn Fras1 Rrh Mmp1b Ptafr Actl7a Fgf11 Ndrg1 Fhl2 Slc5a10 1700011L22Rik Pld4 Ky Rcsd1 Frem1 Ryr2 4933427D06Rik

Perturbed factor: Fubp1 (DataSet_11_246)
